Organism: Homo sapiens
Source: Harmonizome dataset Tahoe Therapeutics Tahoe 100M Perturbation Atlas
Set type: drug perturbation
Association: gene-drug perturbation associations by differential expression of gene following drug perturbation
Measurement: gene expression by RNA-seq

Increased expression (100):
- SERPINE1 (serpin family E member 1)
- NALF1 (NALCN channel auxiliary factor 1)
- GLIS3 (GLIS family zinc finger 3)
- ASPH (aspartate beta-hydroxylase)
- NAV1 (neuron navigator 1)
- EXT1 (exostosin glycosyltransferase 1)
- SMAD3 (SMAD family member 3)
- COL1A1 (collagen type I alpha 1 chain)
- FNDC3B (fibronectin type III domain containing 3B)
- FRMD4A (FERM domain containing 4A)
- TGFBI (transforming growth factor beta induced)
- HIPK2 (homeodomain interacting protein kinase 2)
- TRIO (trio Rho guanine nucleotide exchange factor)
- PALM2AKAP2 (PALM2 and AKAP2 fusion)
- MYO10 (myosin X)
- RUNX1 (RUNX family transcription factor 1)
- COL6A3 (collagen type VI alpha 3 chain)
- MAML2 (mastermind like transcriptional coactivator 2)
- POTEF (POTE ankyrin domain family member F)
- INHBA (inhibin subunit beta A)
- CALD1 (caldesmon 1)
- SPARC (secreted protein acidic and cysteine rich)
- ACTG1 (actin gamma 1)
- PLOD2 (procollagen-lysine,2-oxoglutarate 5-dioxygenase 2)
- COL6A1 (collagen type VI alpha 1 chain)
- UACA (uveal autoantigen with coiled-coil domains and ankyrin repeats)
- HSP90AA1 (heat shock protein 90 alpha family class A member 1)
- HLA-B (major histocompatibility complex, class I, B)
- SAMD4A (sterile alpha motif domain containing 4A)
- MAP1B (microtubule associated protein 1B)
- PPFIBP1 (PPFIB scaffold protein 1)
- MICAL2 (microtubule associated monooxygenase, calponin and LIM domain containing 2)
- LPP (LIM domain containing preferred translocation partner in lipoma)
- MSN (moesin)
- TFPI (tissue factor pathway inhibitor)
- ZSWIM6 (zinc finger SWIM-type containing 6)
- VCL (vinculin)
- IMMP2L (inner mitochondrial membrane peptidase subunit 2)
- MYH9 (myosin heavy chain 9)
- EGFR (epidermal growth factor receptor)
- DST (dystonin)
- CD59 (CD59 molecule (CD59 blood group))
- JMJD1C (jumonji domain containing 1C)
- ABCA1 (ATP binding cassette subfamily A member 1)
- NOTCH2 (notch receptor 2)
- PHC2 (polyhomeotic homolog 2)
- HIVEP2 (HIVEP zinc finger 2)
- INTS6 (integrator complex subunit 6)
- SEPTIN11 (septin 11)
- HNRNPA2B1 (heterogeneous nuclear ribonucleoprotein A2/B1)
- TIMP1 (TIMP metallopeptidase inhibitor 1)
- TIMP2 (TIMP metallopeptidase inhibitor 2)
- DCBLD2 (discoidin, CUB and LCCL domain containing 2)
- ERC1 (ELKS/RAB6-interacting/CAST family member 1)
- MAP4K4 (mitogen-activated protein kinase kinase kinase kinase 4)
- PDLIM5 (PDZ and LIM domain 5)
- LAMC1 (laminin subunit gamma 1)
- SH3RF1 (SH3 domain containing ring finger 1)
- ITGB1 (integrin subunit beta 1)
- IGF2BP2 (insulin like growth factor 2 mRNA binding protein 2)
- NUMB (NUMB endocytic adaptor protein)
- PARD3 (par-3 family cell polarity regulator)
- NAP1L1 (nucleosome assembly protein 1 like 1)
- SLC4A7 (solute carrier family 4 member 7)
- ADGRB3 (adhesion G protein-coupled receptor B3)
- PTK2 (protein tyrosine kinase 2)
- FLNA (filamin A)
- VEGFC (vascular endothelial growth factor C)
- ALCAM (activated leukocyte cell adhesion molecule)
- NEDD4L (NEDD4 like E3 ubiquitin protein ligase)
- PDE3A (phosphodiesterase 3A)
- FOXP1 (forkhead box P1)
- ACTN1 (actinin alpha 1)
- FSTL1 (follistatin like 1)
- GAPDH (glyceraldehyde-3-phosphate dehydrogenase)
- SASH1 (SAM and SH3 domain containing 1)
- EPAS1 (endothelial PAS domain protein 1)
- NCOR2 (nuclear receptor corepressor 2)
- ITGA5 (integrin subunit alpha 5)
- CDK6 (cyclin dependent kinase 6)
- ZFAND3 (zinc finger AN1-type containing 3)
- CD44 (CD44 molecule (IN blood group))
- WNT5A (Wnt family member 5A)
- RPL23 (ribosomal protein L23)
- HSP90AB1 (heat shock protein 90 alpha family class B member 1)
- CLIC4 (CLIC family member 4)
- EIF4A1 (eukaryotic translation initiation factor 4A1)
- HYCC1 (hyccin PI4KA lipid kinase complex subunit 1)
- SHB (SH2 domain containing adaptor protein B)
- PICALM (phosphatidylinositol binding clathrin assembly protein)
- NABP1 (nucleic acid binding protein 1)
- SEPTIN9 (septin 9)
- SIPA1L1 (signal induced proliferation associated 1 like 1)
- NCKAP1 (NCK associated protein 1)
- COL6A2 (collagen type VI alpha 2 chain)
- ERBIN (erbb2 interacting protein)
- KLF12 (KLF transcription factor 12)
- NFAT5 (nuclear factor of activated T cells 5)
- FLNB (filamin B)
- TPM1 (tropomyosin 1)

Decreased expression (100):
- FN1 (fibronectin 1)
- HSPA5 (heat shock protein family A (Hsp70) member 5)
- VIM (vimentin)
- MMP1 (matrix metallopeptidase 1)
- OXR1 (oxidation resistance 1)
- MMAB (metabolism of cobalamin associated B)
- ABI3BP (ABI family member 3 binding protein)
- MMP12 (matrix metallopeptidase 12)
- AKAP12 (A-kinase anchoring protein 12)
- HSP90B1 (heat shock protein 90 beta family member 1)
- ADAMTS6 (ADAM metallopeptidase with thrombospondin type 1 motif 6)
- JARID2 (jumonji and AT-rich interaction domain containing 2)
- STC1 (stanniocalcin 1)
- ERRFI1 (ERBB receptor feedback inhibitor 1)
- EMP1 (epithelial membrane protein 1)
- TFPI2 (tissue factor pathway inhibitor 2)
- LMAN1 (lectin, mannose binding 1)
- SEMA5A (semaphorin 5A)
- CEMIP (cell migration inducing hyaluronidase 1)
- AHNAK (AHNAK nucleoprotein)
- NGLY1 (N-glycanase 1)
- BNIP3L (BCL2 interacting protein 3 like)
- CXCL8 (C-X-C motif chemokine ligand 8)
- NDRG1 (N-myc downstream regulated 1)
- CAVIN1 (caveolae associated protein 1)
- TMSB10 (thymosin beta 10)
- HLA-E (major histocompatibility complex, class I, E)
- COL3A1 (collagen type III alpha 1 chain)
- FMNL2 (formin like 2)
- TPM4 (tropomyosin 4)
- SAMD3 (sterile alpha motif domain containing 3)
- CANX (calnexin)
- P4HA1 (prolyl 4-hydroxylase subunit alpha 1)
- PRRX1 (paired related homeobox 1)
- RAB1A (RAB1A, member RAS oncogene family)
- INSIG1 (insulin induced gene 1)
- ELL2 (elongation factor for RNA polymerase II 2)
- P4HA2 (prolyl 4-hydroxylase subunit alpha 2)
- REV3L (REV3 like, DNA directed polymerase zeta catalytic subunit)
- CA12 (carbonic anhydrase 12)
- NCKAP5 (NCK associated protein 5)
- ITGA1 (integrin subunit alpha 1)
- ITPR1 (inositol 1,4,5-trisphosphate receptor type 1)
- MAML3 (mastermind like transcriptional coactivator 3)
- S100A6 (S100 calcium binding protein A6)
- FTL (ferritin light chain)
- RPL34 (ribosomal protein L34)
- FRMD6 (FERM domain containing 6)
- TMEM165 (transmembrane protein 165)
- SRP54 (signal recognition particle 54)
- LOC112694756 (uncharaterized LOC112694756)
- PRDM1 (PR/SET domain 1)
- RAB5A (RAB5A, member RAS oncogene family)
- FRMPD4 (FERM and PDZ domain containing 4)
- SERPINB2 (serpin family B member 2)
- GREM1 (gremlin 1, DAN family BMP antagonist)
- PAPPA (pappalysin 1)
- ATP1B3 (ATPase Na+/K+ transporting subunit beta 3)
- GK (glycerol kinase)
- PDIA3 (protein disulfide isomerase family A member 3)
- SLC17A5 (solute carrier family 17 member 5)
- KAT6B (lysine acetyltransferase 6B)
- HLA-C (major histocompatibility complex, class I, C)
- NCAM2 (neural cell adhesion molecule 2)
- PCDH9 (protocadherin 9)
- WIPI1 (WD repeat domain, phosphoinositide interacting 1)
- PMAIP1 (phorbol-12-myristate-13-acetate-induced protein 1)
- ZC3H12C (zinc finger CCCH-type containing 12C)
- MON2 (MON2 regulator of endosome-to-Golgi trafficking)
- WDFY1 (WD repeat and FYVE domain containing 1)
- BTG1 (BTG anti-proliferation factor 1)
- ANTXR2 (ANTXR cell adhesion molecule 2)
- RPL4 (ribosomal protein L4)
- HM13 (histocompatibility minor 13)
- GFPT1 (glutamine--fructose-6-phosphate transaminase 1)
- PAIP2 (poly(A) binding protein interacting protein 2)
- WDR45B (WD repeat domain 45B)
- PGK1 (phosphoglycerate kinase 1)
- LRRFIP1 (LRR binding FLII interacting protein 1)
- NAMPT (nicotinamide phosphoribosyltransferase)
- GBE1 (1,4-alpha-glucan branching enzyme 1)
- PTMA (prothymosin alpha)
- GOLT1B (golgi transport 1B)
- THBS2 (thrombospondin 2)
- RPL35A (ribosomal protein L35a)
- ARFGAP3 (ARF GTPase activating protein 3)
- HILPDA (hypoxia inducible lipid droplet associated)
- SLC2A13 (solute carrier family 2 member 13)
- PNRC1 (proline rich nuclear receptor coactivator 1)
- NRIP1 (nuclear receptor interacting protein 1)
- NR4A3 (nuclear receptor subfamily 4 group A member 3)
- RND3 (Rho family GTPase 3)
- DNER (delta/notch like EGF repeat containing)
- LAMA4 (laminin subunit alpha 4)
- HDLBP (high density lipoprotein binding protein)
- LGALS1 (galectin 1)
- TTC3 (tetratricopeptide repeat domain 3)
- VPS13C (vacuolar protein sorting 13 homolog C)
- IPO5 (importin 5)
- RHOQ (ras homolog family member Q)

Gene set: Cysteamine (hydrochloride)_hTERT-HPNE
Cysteamine (hydrochloride) perturbation in hTERT-HPNE cell line (Tahoe Therapeutics)
